Organism: Homo sapiens
Source: Harmonizome dataset CMAP Signatures of Differentially Expressed Genes for Small Molecules
Set type: small molecule perturbation
Association: gene-small molecule associations by differential expression of gene following small molecule perturbation
Measurement: gene expression by microarray

Increased expression (100):
- TTC39A (tetratricopeptide repeat domain 39A)
- RNF125 (ring finger protein 125)
- AURKA (aurora kinase A)
- AKR1B1 (aldo-keto reductase family 1 member B)
- RPL35A (ribosomal protein L35a)
- EXOC7 (exocyst complex component 7)
- FLOT1 (flotillin 1)
- ELF4 (E74 like ETS transcription factor 4)
- CORO2A (coronin 2A)
- LRRC61 (leucine rich repeat containing 61)
- ZC3H12A (zinc finger CCCH-type containing 12A)
- RGS10 (regulator of G protein signaling 10)
- GPSM3 (G protein signaling modulator 3)
- RAPGEF5 (Rap guanine nucleotide exchange factor 5)
- STK24 (serine/threonine kinase 24)
- HROB (homologous recombination factor with OB-fold)
- AMT (aminomethyltransferase)
- MYO1B (myosin IB)
- HPS4 (HPS4 biogenesis of lysosomal organelles complex 3 subunit 2)
- KLF13 (KLF transcription factor 13)
- FKBP1B (FKBP prolyl isomerase 1B)
- NFX1 (nuclear transcription factor, X-box binding 1)
- SUGCT (succinyl-CoA:glutarate-CoA transferase)
- H2AC14 (H2A clustered histone 14)
- BCL11B (BCL11 transcription factor B)
- SERPINB3 (serpin family B member 3)
- BCL7A (BAF chromatin remodeling complex subunit BCL7A)
- CLCN7 (Cl-/H+ antiporter 7)
- RPAIN (RPA interacting protein)
- PTBP3 (polypyrimidine tract binding protein 3)
- SLC7A11 (solute carrier family 7 member 11)
- CYP3A4 (cytochrome P450 family 3 subfamily A member 4)
- SCARA3 (scavenger receptor class A member 3)
- ABTB2 (ankyrin repeat and BTB domain containing 2)
- EML3 (EMAP like 3)
- MXD4 (MAX dimerization protein 4)
- NUPR1 (nuclear protein 1, transcriptional regulator)
- GRK6 (G protein-coupled receptor kinase 6)
- ARL14 (ARF like GTPase 14)
- NOP16 (NOP16 nucleolar protein)
- SLC35A2 (solute carrier family 35 member A2)
- ZNF589 (zinc finger protein 589)
- ENPP4 (ectonucleotide pyrophosphatase/phosphodiesterase 4)
- ABCG1 (ATP binding cassette subfamily G member 1)
- FBXL2 (F-box and leucine rich repeat protein 2)
- ARTN (artemin)
- IFI16 (interferon gamma inducible protein 16)
- GPR4 (G protein-coupled receptor 4)
- CACFD1 (calcium channel flower domain containing 1)
- ABCA1 (ATP binding cassette subfamily A member 1)
- CALD1 (caldesmon 1)
- NRTN (neurturin)
- IHH (Indian hedgehog signaling molecule)
- LOC647070
- EVI5 (ecotropic viral integration site 5)
- TRPC1 (transient receptor potential cation channel subfamily C member 1)
- RANBP1 (RAN binding protein 1)
- PMAIP1 (phorbol-12-myristate-13-acetate-induced protein 1)
- STC1 (stanniocalcin 1)
- CHAC1 (ChaC glutathione specific gamma-glutamylcyclotransferase 1)
- DDIT4 (DNA damage inducible transcript 4)
- PDGFRA (platelet derived growth factor receptor alpha)
- ZNF277 (zinc finger protein 277)
- ERMAP (erythroblast membrane associated protein (Scianna blood group))
- ZBTB1 (zinc finger and BTB domain containing 1)
- ADCK2 (aarF domain containing kinase 2)
- KRAS (KRas proto-oncogene, GTPase)
- PIK3CB (phosphatidylinositol-4,5-bisphosphate 3-kinase catalytic subunit beta)
- NBEAL2 (neurobeachin like 2)
- SYNE3 (spectrin repeat containing nuclear envelope family member 3)
- CCDC93 (CCC complex scaffolding subunit CCDC93)
- THBD (thrombomodulin)
- NSMF (NMDA receptor synaptonuclear signaling and neuronal migration factor)
- SORBS1 (sorbin and SH3 domain containing 1)
- DOHH (deoxyhypusine hydroxylase)
- ACVR2B (activin A receptor type 2B)
- DNAJB12 (DnaJ heat shock protein family (Hsp40) member B12)
- MARS1 (methionyl-tRNA synthetase 1)
- IL4R (interleukin 4 receptor)
- DPF3 (double PHD fingers 3)
- GSTA1 (glutathione S-transferase alpha 1)
- NR2E3 (nuclear receptor subfamily 2 group E member 3)
- CSGALNACT1 (chondroitin sulfate N-acetylgalactosaminyltransferase 1)
- RBM48 (RNA binding motif protein 48)
- KIF16B (kinesin family member 16B)
- URM1 (ubiquitin related modifier 1)
- ALPK1 (alpha kinase 1)
- MED16 (mediator complex subunit 16)
- TNFSF12 (TNF superfamily member 12)
- ZFHX2 (zinc finger homeobox 2)
- GRIK5 (glutamate ionotropic receptor kainate type subunit 5)
- ANKMY1 (ankyrin repeat and MYND domain containing 1)
- KDM6B (lysine demethylase 6B)
- DCAKD (dephospho-CoA kinase domain containing)
- PMS2P2 (PMS1 homolog 2, mismatch repair system component pseudogene 2)
- TRIB3 (tribbles pseudokinase 3)
- TBCD (tubulin folding cofactor D)
- CILK1 (ciliogenesis associated kinase 1)
- ZNF839 (zinc finger protein 839)
- RPS6KA2 (ribosomal protein S6 kinase A2)

Decreased expression (99):
A4GALT ABHD17B ADGRG2 ADRA2B AOC2 APOL3 BCL2L10 BDKRB1 C1QB C3 C8B CASZ1 CCN2 CCNK CD79A CHIA CHML CORO1A CORO7 CYP2J2 DMRT1 ELSPBP1 ERN2 FGF9 FHL3
FOXC1 GALK1 GCNT2 GNA14 GRAP GUCY2D H2BC15 H3C8 H4C1 HERC6 HHAT HOXA7 HSF2BP HTR3B IFT140 IGLL1 IL22 INCENP IRF8 KDM8 KHDC1L KLHL25 KLHL28 LEFTY1 LHB
LIFR LMCD1 LMTK2 LRP1 MAGEA8 MAGEF1 MBTPS2 MC1R MEGF8 MMP3 MOXD1 MTERF4 MTSS2 MVD MYOZ3 NCALD NDOR1 NPY4R ODF2 OSMR PCBP3 PDE6B PLA2G2A PLXND1 POU5F1P4
REC8 RETN RNASE2 RUNX1-IT1 SAYSD1 SCN1B SCNN1G SLC3A1 SLC44A1 SPATA1 SSTR5 STRN TDRD1 THRB TMPRSS6 TNFRSF13B UBA7 UNC13A VPS9D1 YIF1B YY2 ZNF215 ZNF528 ZNF549

Gene set: AG-013608-6440
